# RASAL3

Organism: Homo sapiens
Source: Harmonizome dataset LINCS L1000 CMAP CRISPR Knockout Consensus Signatures
Set type: gene perturbation
Association: gene-gene associations by differential expression of gene A following perturbation of gene B
Measurement: gene expression by L1000 assay

RAS protein activator like 3.  (NCBI Entrez Gene Database, 64926)

Increased expression (250):
CHI3L1, WDR7, MMP9, NFATC3, TGM2, S100A8, RPS4Y1, SEMA3C, CXCL13, LAMP3, AKAP8, ALDH5A1, GNAS, CADM1, ATP6V1D, CD9, STEAP3, FIS1, DENND1B, APLP2, PDZD2, ZNF652, SFTPA2, POLR2I, DNAJA3,
AUTS2, SLC26A2, SRD5A1, HOPX, NEBL, COG7, CEACAM6, EXPH5, IKBKE, TMEM255A, AQP9, VEGFA, CNTNAP2, MTHFD1, EIF1AY, NPIPB3, PAPSS2, KRT1, PRUNE2, CHKB, SPOCK2, SLC2A1, LBH, TNS3, FLNA,
MUC5B, RASGRP1, AMIGO2, NBEA, MAGI2, CXCL10, GSPT2, POLR2L, PNMA2, TSPAN4, HLA-DQA1, CD52, CST7, AQP3, TRIB2, CUX1, COL4A3, BCL11A, BANK1, TSC22D1, SNX7, ACP5, TRAF5, ADARB1, SOCS2,
PSMF1, ITGAM, GPI, RRBP1, PLCB4, SYNGR3, CYP27B1, ACOT13, CDK14, ZNF331, G6PD, FXYD3, NARS1, KRT7, CRABP1, BASP1, TNNC1, ALDH3A2, NEFM, KDM5D, PTGER4, CXCL9, CYB5A, KLHDC10, HYOU1,
GUSBP3, ALDH6A1, NFAT5, INA, PLBD1, RPRD2, CHIT1, CHGB, C1QA, SERPINB4, H2BC5, COCH, MLPH, LCK, C1orf56, BCAP31, S100A9, L1CAM, STK39, OSBPL10, ZNF394, CHI3L2, IDO1, ALOX5AP, RBM48,
ACOT7, FABP3, MSMO1, LCP1, ITGA3, ZKSCAN1, SFTPB, PTPRO, ZNF44, NMU, DCSTAMP, GM2A, ANOS1, ALOX15B, AMPD3, TPM4, KAT2B, NCAM1, TUBB2B, TAX1BP3, CDC42BPA, TARP, GUCY1A1, IRS2, GAL,
KCND3, NEFH, MMP12, BCL2L1, OS9, PRSS21, FABP5, KLF9, MIA3, TMSB15A, RNF125, HMGCS2, SIK1, GNG4, TOX, CD83, MREG, ACAA2, ZNF185, RRM2, EHD3, SFTPD, POLR2J2, PTGDS, FGFR1,
SRPRA, PKM, ZCCHC2, PTK2B, CSF2RB, PATZ1, SELENBP1, GGH, GAP43, MAP9, ASS1, AKAP1, EFR3A, ABCC3, DPYD, NETO2, SHFL, ABHD2, WASL, ITGB2, METTL1, DAAM1, NUAK1, OSBPL1A, NDRG4,
TLE4, TLK2, NDRG3, SLC5A6, AKAP9, S100A2, MMP13, ZNF512B, CKAP4, TCAF1, RHOBTB3, ATP8A1, PPP2R2B, PTK2, FAIM2, ZNF264, AMACR, ACSL1, COQ8A, CDKN2C, KLF11, TENT4A, SPTAN1, GPR18, ATP6V1F,
ANKH, PLEKHA5, GPSM2, SLC27A3, SPRY2, LY6E, SLC39A8, SLC1A3, SCNN1A, DNMT3A, LPCAT1, MID1IP1, HPGD, ELOVL4, SLC16A7, JUNB, CSF1, DUSP2, TYRP1, CAPNS1, ANGPT1, NCALD, VPS4B, KCNN4, NCSTN

Decreased expression (250):
METRN, F2RL1, AKR1C3, CASP10, PAK1, CRISPLD2, PDCD4, CLEC2B, TFF1, PLXNC1, APOD, NID2, LGALS4, STEAP1, IL6ST, NPY1R, RPS5, RRAGA, CCN2, ENPEP, ARHGAP29, PDK4, NAT1, VTCN1, MGP,
CXCL8, GJA1, SNCA, CLDN1, SERPINB2, ZDHHC6, NTS, AKR1C1, EPCAM, SCGB2A2, TGFBR2, AMDHD2, MMD, LMO2, PLIN2, MMP11, GMDS, HERPUD1, SRPX, ZBTB18, CYBRD1, SCGB1D2, ACSL4, XIC, MSX1,
HSPA6, LAMP5, PNN, TM4SF4, REG1A, SGK1, ASRGL1, CAVIN2, SF3B1, TPD52L1, CXCL2, CASP2, HSBP1, MMP3, CALCRL, ELK3, BMI1, ITPRID2, CXCL5, ALDOB, ARHGDIB, LGALS3, PEX2, SCARB1, RCAN1,
IGFBP1, AHNAK, FST, CPS1, OSR2, APOA2, SELENOP, AGT, AFP, SERPINA1, SACS, MDFIC, PDZK1, EVL, SST, OXA1L, HHEX, CXCL14, CDCA4, VNN1, AGR2, ADGRG6, DNAJB4, TFPI, CAMK2N1,
GPRC5B, CHPT1, CEL, CD36, APOA1, SELENOW, KRT19, APOB, INSR, PLK1, ETS2, OLFM4, TSPAN8, STC1, CXADR, MARCKS, POSTN, MERTK, CASP1, CALML4, MAN1A1, TFDP1, DUOX2, USP7, TM4SF20,
CXCL1, UBE2E1, F2R, MATN2, FCGRT, PLK2, LGALS13, MICA, CX3CR1, CXCL3, ALDH1A3, UBR5, TM4SF1, GPC3, WBP1L, IKZF1, LGALS1, SI, STAP2, CTNNB1, ADAM28, SPARC, TNFSF4, COL15A1, TESC,
ALDH1A1, NDN, SPINT2, PLAAT3, MAPT, IGSF1, DACH1, LOXL1, SERPINA3, SCUBE2, LRRC17, UBE2E3, HS2ST1, CILP, GCNT3, ISG20, SMARCA2, MRPS30, SAT1, F3, AHSG, MRPL18, MXRA8, GSTM3, HSD17B2,
AFF1, HEPH, HNRNPDL, ITIH2, NECTIN3, MFAP2, GLOD4, RARRES1, SPINK4, RECK, MFAP5, AGTR1, NOTCH2, CALD1, MXRA5, SPON1, SFPQ, HNRNPM, AOC1, IFI44, UBE2B, ZCCHC24, VCAN, ADD3, CDC123,
TCP1, COL5A2, RALB, UGT2B28, PF4, SAR1B, TXNIP, AKR1C2, CXCL6, DKK1, GBA3, GLIPR1, NAV3, TMT1A, VPS35, CASP7, PLAAT4, NBPF10, ANGPTL2, CYBA, SPARCL1, HIP1R, NID1, FABP1, MMP10,
BMP6, ARID4A, SERPINF1, NRN1, PSAT1, P2RX1, CLTA, SPATS2L, HEY1, FZD7, HSPA14, IGF2BP3, GRIA2, DRC9, SSBP2, RSRP1, CHMP6, CCND2, LUM, EDRF1, RUVBL1, BBIP1, DHRS2, NINJ2, MAFB

Link: https://ncbi.nlm.nih.gov/gene/64926
